Genes Up-Regulated In NLS144 Changed Genes In Cerebellum Of S25 HD Mice GSE3248
Homo sapiens, Enrichr library HDSigDB Human 2021

Study: GSE3248
Set type: gene signatures collected for Huntington's disease research
Resource: https://www.hdinhd.org/

Genes (35):
- ACAA2 (acetyl-CoA acyltransferase 2)
- ACTB (actin beta)
- ALCAM (activated leukocyte cell adhesion molecule)
- ATXN10 (ataxin 10)
- B2M (beta-2-microglobulin)
- BASP1 (brain abundant membrane attached signal protein 1)
- C1QA (complement C1q A chain)
- C1QB (complement C1q B chain)
- C1QC (complement C1q C chain)
- CASP3 (caspase 3)
- CBX4 (chromobox 4)
- CCN2 (cellular communication network factor 2)
- CD200 (CD200 molecule)
- CD53 (CD53 molecule)
- CIDEA (cell death inducing DFFA like effector a)
- CTSS (cathepsin S)
- CTSZ (cathepsin Z)
- GFAP (glial fibrillary acidic protein)
- GJB6 (gap junction protein beta 6)
- KCNK2 (potassium two pore domain channel subfamily K member 2)
- LRRN1 (leucine rich repeat neuronal 1)
- LY86 (lymphocyte antigen 86)
- MT1X (metallothionein 1X)
- MT2A (metallothionein 2A)
- OGN (osteoglycin)
- PDPN (podoplanin)
- PGRMC1 (progesterone receptor membrane component 1)
- PSME1 (proteasome activator subunit 1)
- RNF11 (ring finger protein 11)
- RYR2 (ryanodine receptor 2)
- RYR3 (ryanodine receptor 3)
- SOX11 (SRY-box transcription factor 11)
- TYROBP (transmembrane immune signaling adaptor TYROBP)
- UCHL1 (ubiquitin C-terminal hydrolase L1)
- WTAP (WT1 associated protein)
